# Digit Regulates Endoderm Embryonic GSE75297 1

Organism: Homo sapiens
Source: Enrichr library RNAseq Automatic GEO Signatures Human
Set type: genes differentially expressed between conditions of a GEO RNA-seq study

Up-regulated or higher (250):
PGRMC1, PBX3, EPHA3, SORBS1, PKIB, RBMX, RPL7P9, USP25, BAG2, ACSL4, IRF4, SLC4A7, EIF3A, RFX7, TPT1, CENPU, PATZ1, MPC1, FGF18, ATP11C, CCNJ, UBR4, ZFP69B, ZNF8, HSD17B12,
RLF, BARX1, QKI, IGFBP3, CTD-2021K4.1, SPSB4, RNF138, LUC7L2, CAVIN1, CYP51A1, MOCOS, MSMP, CDX4, ADAMTS19, SYPL2, RPS12, TM9SF4, FAM216A, WNT5A, NID2, MEX3C, ALDH1L2, BAG4, HK2, CYBRD1,
HOMER1, LRRC17, LOX, C19orf33, ALDOA, FAM117B, ARL4C, DOK5, ANAPC1, CCDC112, SSTR1, ABL1, GPT2, INSM1, HMGCR, SIPA1L1, CAMK2N2, NCAM1, CEACAM19, RSL24D1, CCDC144NL, CXADR, KCMF1, ZFP91, FAXC,
FOXN2, PABPC1, AC000089.3, NEFM, KCNQ5, BEX2, TMEM131L, EIF1B, AFF2, AGO2, SNRNP48, ELK4, UBA2, FBP1, RNASEH1P1, RIF1, RP11-392E22.9, TTF2, KCNMB1, ADGRL2, RFTN1, MTO1, SLFN13, CCDC186, SLC43A1,
TRPS1, WDR76, TAF4B, SLC38A1, ORC1, PRKACB, EIF2S3, G0S2, TICRR, SLC4A4, SLC19A2, LOXL3, TACR3, TBL1X, KBTBD11, GAREM1, CRCP, SMARCA2, GULP1, ZNF280C, AB019441.29, SLC25A38, AUTS2, ZNF138, VKORC1L1,
KBTBD8, CHIC1, FOXB1, C2orf72, GREB1L, PAX5, ACTC1, SUZ12, TGFB2, MAPK6, PHC3, CPSF6, FGD5, CCDC6, CACNA1B, POLR3D, STXBP5L, AJUBA, UGCG, CACNB1, AC026248.1, SOX11, AKAP12, FAT1, RO60,
ZNF670, HNF4G, TMEM38B, PDXP, SLCO4C1, IPO5, PITPNC1, TUBA4A, CYCS, ZFP64, SPNS2, SREBF2, PNMA2, DR1, ELOVL6, HABP4, LRP11, PGAM4, ARIH2OS, PPP1R14C, PSPH, NECTIN3, CHDH, GTF2E1, PTPN13,
SPIN4, AC073333.1, CES1, RP11-583F2.1, ANAPC10, HSPA14, CEBPA, SOCS7, ZNF704, RPL13AP7, BCL2L11, DLAT, RPS7, EEF1A1P24, SLC25A33, LDHA, NAV2, PGK1, CDKL5, RPS23, RPS20, SVOPL, HNRNPC, E2F2, ASPRV1,
NIN, RPS6, HSP90AB1, MAFB, BTG1, USP37, UBE2E3, BCL2L1, ZNF165, ZZZ3, SCAF4, SNX18P3, GRPEL2, SCD, PARP8, LRRC58, HAPLN1, TMEM220, CHCHD2, ATP6AP1L, KIF21A, NFIA, TARS1, MTR, GNG12,
SQLE, TCF4, GABRA5, NPM1P6, RCOR1, AC011330.5, KCNQ3, LIN28B, SALL3, TENM3, CLIC4, RMND5A, HTRA4, ANP32E, CACNA2D1, CEMP1, RALA, HSPB8, ARHGEF35, SYT16, WAC, GPRASP3, SLC2A1, PCDH11X, RPL24

Down-regulated or lower (250):
ZNF175, BAIAP3, PPFIBP2, LZTR1, TEK, BBS9, SPPL2B, P4HA2, TELO2, HAGH, PIDD1, INF2, MAP3K5, SEPSECS, BBC3, DACT2, PRR29, PCDHA6, DRAM1, MBOAT1, NSUN5P1, CAPRIN2, ST3GAL5, CYB5R1, CPO,
CD63, ERLIN2, MRPS6, NRBP2, ARSA, ADAMTS13, GRHL3, HIP1R, SESN1, BMP7, HCFC2, ALAD, DHFR2, MT-ATP8, ADGRA2, CYFIP2, MT-ND4L, PLIN3, STEAP1B, ANTKMT, HAUS5, SLC25A29, LPIN3, PCDHA5, MT-ND5,
PFKL, CDKN1A, ANKRD36, SPSB2, SAXO2, TP53INP1, LRRC61, DGKQ, TM7SF3, USP4, COG1, AC017081.3, MYPOP, NPEPPS, TRO, DDB2, CHTF18, CCDC24, SPATA20, ADCK5, SPINK5, SIRT6, MYLK3, CTSB, EDA2R,
SCD5, LIF, AP1G2, FAAP20, TREX1, EPPK1, SIL1, CTSF, ZBED10P, GLRX, ACAD11, USP9Y, ATP8A1, TLE6, MIMS2, UCKL1, FBXL6, ELAVL4, CD70, CSAD, PHLDA3, MT-ATP6, PIF1, TECPR1, MAPK15,
PCDHA12, FRS3, GALNT11, GABARAPL1, MEGF6, HYPK, PTCHD4, FBXW5, ZFP28, MT1E, TUBGCP6, ZNF585B, LENG8, SCRIB, GTF2IP4, SHROOM4, ZNF321P, TYK2, ANKDD1A, CTD-2583A14.10, RALB, IFFO1, RABGGTA, COL4A1, ALG12,
ISCU, ARHGEF3, PELI3, CDYL2, EDA, SMARCC2, SPATA18, ARRDC1, CROCCP2, RP11-717K11.2, MCF2L2, ERRFI1, NYAP1, STX17, RPS27L, JCAD, MT2A, GDF15, AHSA2P, ZNF558, GBGT1, KLHDC8B, PROS1, AJAP1, PLXNA4,
MT1H, D2HGDH, FDXR, CHKB, CHLSN, TSLIG3C, MT-CO1, SSBP4, MT-ND6, ZNF585A, CTSV, COL4A2, FAM184A, SLC25A35, INPP5D, PDZK1, RP11-958N24.1, CEP192, GYS1, GFM2, MTATP6P1, CDC42BPG, AC017081.1, COL4A6, AEN,
MT1G, KCNH8, LY6E, FRMPD4, PDP1, NACC2, ZMAT3, TNFSF9, TRIAP1, OXTR, MXD3, LRPAP1, PCDHB5, TLE5, ALPK3, GSE1, CHST12, PNPLA7, TNFRSF10B, SPACA6, ASCC3, WDR19, TRAPPC12, ME2, CCDC177,
ZFPM1, CASTOR2, TNFSF15, UFSP1, PCDHA7, AMZ2, TTC12, COMMD3, GAK, PPM1F, PNMA8B, CEP170B, TNFRSF10C, S100A16, PRKD2, OVCH2, BAX, CDK5RAP3, KLHL17, RTP1, ABCC4, AL513122.2, SLC4A3, HNMT, MT-CO2,
FBF1, FUT8, GS1-184P14.2, MAPK8IP3, PKP2, NHLH2, KMT5C, CBR1, TRIM32, GGACT, STAG3, RGS12, NDUFB3, CYSRT1, PDIA5, FRZB, TIGAR, EPS8L2, NEK2, EBI3, TCIRG1, ZNF658, MT1F, HDX, PPDPF

Study: GSE75297
